CRCGN013_HEPG2_24H:L07
Homo sapiens, Harmonizome dataset Carcinogenome Chemical Perturbation Carcinogenicity Signatures

4-chloro-4'-aminodiphenylether 39.2 um perturbation at 24 h in HEPG2 (Carcinogenome)

Set type: small molecule perturbation
Association: gene-small molecule perturbation associations by differential expression of gene following small molecule perturbation
Measurement: gene expression by L1000 assay

Increased expression (54):
GPER1, PCK2, ST3GAL5, HLA-DRA, EIF4EBP1, ABCB6, MTHFD2, INPP4B, UBQLN2, ATP11B, UBE2L6, DYNLT3, P4HTM, UGDH, HERPUD1, C2CD2, ABHD4, NUCB2, PSMB8, CBR1, PARP2, CEBPD, DDIT4, SMARCD2, TRIB3,
CARMIL1, KLHL9, MTERF3, SNX7, NPDC1, PHGDH, CYCS, DECR1, CASP2, SLC41A3, CEBPZ, PYCR1, GPATCH8, EGF, SSBP2, PRR15L, DHRS7, EIF2B3, SLC35B1, EZH2, TRIM2, DYRK3, STAP2, FOXO4, ADAT1,
MYBPC1, RFNG, ATP6V0B, PIGB

Decreased expression (57):
PKIG GNAS KDM3A YME1L1 ZNF586 CASP3 LAP3 IARS2 ZDHHC6 MAP4K4 ASAH1 PCNA PCCB CNDP2 CDC20 ZNF274 FHL2 ZMIZ1 MELK SUV39H1 IER3 NT5DC2 TLCD3A PLK1 TCERG1
SNX11 GOLT1B TOP2A LBR TNFRSF21 CCNB2 AURKB B4GAT1 PGAM4 NLK CAPZB MYBL2 DUSP6 PDGFC WASHC4 RAPGEF1 UBE2C CXADR EGR1 CCNA2 GRB2 LIMD2 PPP2R5E USP6NL HMGCS1
CHMP4B ALDOC KIFC1 SNRPG STMN1 TACC3 GALNT2
